Organism: Homo sapiens
Source: Harmonizome dataset NIBR DRUG-seq U2OS MoA Box Gene Expression Profiles
Set type: drug perturbation
Association: gene-drug perturbation associations by differential expression of gene following drug perturbation
Measurement: gene expression by RNA-seq

Increased expression (21):
MT2A, MT1E, SCNN1A, TGM2, BEX2, SERPINE1, RPS18, MT1X, MYL2, BABAM2, DAD1, PDLIM4, MT1H, MRPL52, RPS16, RSL24D1, RPS28, DCTPP1, PHACTR3, HES7, PER1

Decreased expression (43):
- SMIM29 (small integral membrane protein 29)
- CXCL14 (C-X-C motif chemokine ligand 14)
- HAPLN1 (hyaluronan and proteoglycan link protein 1)
- GLS2 (glutaminase 2)
- CNN3 (calponin 3)
- KRT17 (keratin 17)
- PDLIM1 (PDZ and LIM domain 1)
- RHOBTB3 (Rho related BTB domain containing 3)
- PMF1-BGLAP (PMF1-BGLAP readthrough)
- ERG28 (ergosterol biosynthesis 28 homolog)
- GPC1 (glypican 1)
- MAB21L4 (mab-21 like 4)
- SOX9 (SRY-box transcription factor 9)
- WNT11 (Wnt family member 11)
- PDXK (pyridoxal kinase)
- HNRNPC (heterogeneous nuclear ribonucleoprotein C)
- PRDX1 (peroxiredoxin 1)
- TPM1 (tropomyosin 1)
- F2R (coagulation factor II thrombin receptor)
- SERPINH1 (serpin family H member 1)
- MAGED1 (MAGE family member D1)
- HSP90AB1 (heat shock protein 90 alpha family class B member 1)
- RNF138 (ring finger protein 138)
- NSD1 (nuclear receptor binding SET domain protein 1)
- WNT5B (Wnt family member 5B)
- CPA4 (carboxypeptidase A4)
- KCNMA1 (potassium calcium-activated channel subfamily M alpha 1)
- RUNX1 (RUNX family transcription factor 1)
- VGLL4 (vestigial like family member 4)
- MFAP2 (microfibril associated protein 2)
- PKD1 (polycystin 1, transient receptor potential channel interacting)
- C1orf53 (chromosome 1 open reading frame 53)
- TUBB (tubulin beta class I)
- SMARCB1 (SWI/SNF related BAF chromatin remodeling complex subunit B1)
- COL16A1 (collagen type XVI alpha 1 chain)
- CMTM7 (CKLF like MARVEL transmembrane domain containing 7)
- HDGF (heparin binding growth factor)
- CALM2 (calmodulin 2)
- METRNL (meteorin like, glial cell differentiation regulator)
- MMP2 (matrix metallopeptidase 2)
- NR2F2 (nuclear receptor subfamily 2 group F member 2)
- TCF7L2 (transcription factor 7 like 2)
- NIN (ninein)

Gene list: BA-77-US35_1uM
Dose=1uM, 2-(3,5-dimethoxybenzoyl)-N-(1-naphthyl)hydrazinecarboxamide, Drugs Acting on Orphan G-Protein Coupled Receptors (GPR);GPR139 agonist targeting GPR139 (Novartis, 3376937)
Link: https://pubchem.ncbi.nlm.nih.gov/compound/3376937
